Organism: Mus musculus
Source: Enrichr library RNAseq Automatic GEO Signatures Mouse
Set type: genes differentially expressed between conditions of a GEO RNA-seq study

Up-regulated or higher (250):
2610042L04Rik, Abcb1b, Abtb3, AC149090.1, Acadl, Acss2, Adss1, Agr3, Ahcy, Akap12, Akr1e1, Ankib1, Ankrd33b, Ankrd50, Ap3b1, Apaf1, Apobec3, Apol7e, Arhgap31, Armc2, Asah1, Atp6v0c, Bbs2, Bcam, Bmf,
Bmp2k, Bpnt1, Btg3, Capg, Capn13, Ccr6, Cd200r4, Cd72, Cd74, Cd83, Ceacam-ps1, Ceacam15, Cep112, Cep85, Cerk, Cfap74, Chdh, Chst11, Ckb, Cpm, Cpne8, Crbn, Ctsz, Cxcl2, Cyb5r4,
Dgat2, Dgki, Hrh2, Dkk3, Eif2ak2, Eif3j1, Eml1, Epas1, Eprs1, Eps8l1, Fancc, Flnb, Frmd5, Fsd2, Fzd4, Gapdh, Gas2, Gata2, Glb1, Gm10355, Gm10409, Gm14057, Gm14288, Gm15530, Gm16525,
Gm2011, Gm2237, Gm2956, Gm3005, Gm3020, Gm3170, Gm3248, Gm3252, Gm3348, Gm3468, Gm3488, Gm3500, Gm3636, Gm3667, Gm3752, Gm4956, Gm5421, Gm6548, Gm7418, Gm8281, Gm9522, Gm9574, Gpr160, Gsta4, Gtf2ird1,
Gvin-ps4, Gvin1, H2-K1, H2-Q7, H2-T22, H2-T23, H2ac7, H2bc11, H2bc3, H2bc6, H2bc7, H2bc8, H3c3, H3c4, H3c7, H4c6, Hapln1, Hey1, Hgsnat, Hjurp, Hmgb1-ps8, Hmgn2, Hopx, Hspa8, Ifi206,
Ifi209, Ifi213, Itga5, Itgav, Jcad, Kbtbd11, Kcnh6, Kif13a, Kpna2, Ldhb, Litaf, Lrig1, Lrrc1, Lxn, Ly6e, Lyn, Madd, Magi1, Magi3, Map7, Mapkbp1, Marveld2, Mcub, Metap1d, Mgat5,
Mri1, mt-Nd3, Mtmr7, Muc16, Naip5, Naip6, Ndufa12, Nfkbid, Nmrk1, Npnt, Nsg2, Nt5e, Nup35, Ocln, Parp3, Pcyt1a, Peli2, Phgdh, Pink1, Pkp4, Pld1, Plek, Prkca, Prps1l1, Psg23,
Ptpn5, Qser1, Rab6b, Rbpj, Rec8, Rnf152, Rpl21, Rpl29, Rpl3, Rpl30, Rpl34, Rps18, Rps2, Rps7, Rsl1, Rundc3b, Slc15a2, Slc1a5, Slc28a2, Slc52a3, Slco1a6, Smpd3, Sp140, Sprr2a2, Sspo,
Suclg2, Tasp1, Tdg, Tenm4, Tent5a, Tff1, Tg, Tmem51, Tnfrsf13c, Tpm3, Traj3, Traj32, Traj37, Trav10, Trav12-2, Trav12n-3, Trav13d-2, Trav13n-2, Trav14-2, Trav16, Trav3d-3, Trav3n-3, Trav4d-4, Trav4n-4, Trav6-5,
Trav7n-6, Trav8-2, Trav9n-4, Trf, Trim12a, Trim12c, Trim30b, Trim30d, Trps1, Tshz2, Tspan13, Ttn, Ubash3a, Ubash3b, Vars1, Vcp, Vill, Whrn, Zbtb10, Zc3h12c, Zfp125, Zfp354a, Zfp951, Zfp991, Znf41-ps

Down-regulated or lower (250):
Lyplal1, Gm21103, Hsd17b7, Gm13370, Camk1, Gnb4, H2-Q2, Gm14292, Gm8210, St6galnac1, Man2b1, Zfp979, Zfp69, Gm15459, Rnf19a, H2-T13, Plcl2, Gm10340, Adi1, Gm3095, Prickle2, Gm4134, Gzmb, Vcp-rs, Gm3375,
Rps18-ps6, Gm8797, Nnt, Nxpe4, BC002163, Scg5, Gm7993, Dppa4, Slc37a1, Gm15280, Cers6, Gvin-ps5, Edem2, Gvin5, Cckar, Rbpj-ps3, Gbp5, Rps18-ps3, Gm21596, Agfg1, Gm3453, Rras2, Itgb1, Tgoln1, Ppp1r3b,
Sord, Gvin-ps6, Nlrp1a, RP23-146N20.3, Tmem98, Adarb2, Rpl3-ps1, Bglap3, Trbv5, Rps24-ps3, Tnfrsf14, Gm10780, Gvin-ps3, Miga1, Csnk2a1-ps3, Rps19-ps6, Dpp7, Ipmk, Cyp4f16, Gm4735, Gm14848, Pianp, Gm5611, Gm9726, H2-T27,
Gm14391, Gm7592, Gm3650, Ddx43, Pi4k2b, Heatr5a, Cd200, Gm14681, Gm11868, Gm7353, Gm7334, B4galt1, Gm3555, Cdh12, Dhx40, Atp6v0c-ps2, Ttbk2, Jaml, Gm7901, Hdac1-ps, Zfp982, Scn1b, Amigo2, Fuca2, Rps18-ps5,
Gm8116, Plcb2, Sema5b, AC132444.6, Col6a4, Gm3411, Gm11425, Pde3b, Slfn8, Sgip1, Tex35, Gm10240, Cnbd2, Sft2d1rt, Dennd2d, St6galnac2, FUT10, Ctdsp2-ps, H2bc13, Il6ra, Trim34b, Vcl, Tbc1d23, Glo1-ps, Retsat,
Gpr83, Vps13c, Rpl35a-ps4, Gm3173, Fam234b, Mid2, Bcl2l15, Gm7678, Atrnl1, Wdr37, Tgfbr3, Stc2, Gm13237, Kpna2rt, Inha, Gbp2b, Gm6206, Gm6969, Ubb-ps, Ehd3, Gm13394, Gm8615, Ccnd3, Mrpl48-ps, Rnps1-ps,
Dnah8, Gm14584, Gm3526, Fcrl1, Rps7-ps3, Pcna-ps2, Apol7b, Ccdc28a, Gm10182, Habp4, Rpl35a-ps2, Gm10243, Rsph1, Gbp2, Gm4353, RP24-364D22.5, Phf20, Eno1b, Tmod4, Nudcd3, Etnk2, Gm10163, Gm14403, Rps2-ps6, Mx2,
Thy1, Igsf23, Gxylt1, Prnp, Atp9a, Esm1, GM13225, Gm11249, Trib3, Ypel2, Gm10039, Gm13841, Ahcyl, Rflnb, Smc5, Gpr18, Tpm3-rs7, RP23-179K7.3, C920009B18Rik, CR936839.1, Slfn10, Zfp966, Gm12191, RP24-560O24.2, Zfp1009,
Gm5898, Galnt11, Gm14410, Ly6a, Rpl35a-ps3, Gm3629, Ndufa12-ps, Rps2-ps10, Alpk1, Tlr1, Phactr2, Tdg-ps, Smco3, Tdg-ps2, Irak1bp1, H60c, Irgc, Zgrf1, Rpl34-ps1, 1600014C10Rik, Gm2427, Snx6, Gm15421, Lox, Gm28438,
H2-T3, Csprs, Atp6v0e2, Srsf3-ps, Fmo1, Apbb2, Slc4a8, Kcnf1, Tspan8, H60b, Ntn4, Gm3696, Rpl35a-ps6, Lgr6, Eif3j2, Gm16503, E030030I06Rik, Gcnt1, Acp3, Il12rb2, Gm7336, Zfp773, GM9864, Plaur, RP24-78F23.1

Gene list: Intrathymic Nod Rapidly Recirculating GSE145713 1
Study: GSE145713
